Gene set: Abcc5 Glutamate Conjugates Analogs GSE68628 1
Species: Mus musculus
Database: Enrichr library RNAseq Automatic GEO Signatures Mouse
Study: GSE68628
Set type: genes differentially expressed between conditions of a GEO RNA-seq study

Up-regulated or higher (250):
1700037C18Rik 1700109H08Rik Abcb8 Adam15 Adamts16 Adamts3 Alg1 Alkbh3 Alox12b Angel1 Ankrd35 Arfgap1 Arglu1 Arhgef25 Armc5 Atosa Avp Azin2 B4gat1 Baiap3 BC002163 BC021891 BC035947 Bin2 Bok
C1qa C1qb C1qc Cacfd1 Camk2n2 Capn3 Casp4 Cbr4 Ccdc17 Ccdc9b Cd276 Cdk5rap3 Cenpb Cenps Cfap52 Cgref1 Chpf2 Cib2 Cirbp Clip4 Cln6 Cnpy3 Col16a1 Col4a2 Commd4
Coro7 Cox5b-ps Ctsa Ctss Cwc22 Cx3cr1 Cyba Dact2 Dcaf4 Dctn2 Dennd1a Dhodh Dhrs3 Dohh Dok6 Dtd2 Dusp12 Dusp28 Dync2i2 Ecel1 Efcc1 Eif3f Evpl Fan1 Fem1a
Flot2 Fxyd7 Gdap1l1 Gm10080 Gm17132 Gm18180 Gm20474 Gm21560 Gm3052 GM42688 Gm43960 Gm9776 Gpx1 Grik4 Gstm4 Gstz1 Gtf2h5 Guf1 H1f0 H2bc27 Haus1 Haus4 Hba-a2 Hcfc1r1 Hemk2
Hip1r Hmox2 Hnrnpa0 Hook2 Hspb6 Ifi203 Ifih1 Kazald1 Kctd18 Kifc2 Klhdc9 Lias Limd2 Lrrc24 Man2b1 Manbal Mcrs1 Med16 Minar2 Mlycd Mmp12 Morn4 Mrnip Mroh7 Mrpl52
Mrpl58 Mrpl9 Mrps34 mt-Co2 mt-Cytb mt-Nd1 mt-Nd4l mt-Nd5 mt-Nd6 Mzf1 Nat9 Ncf1 Ndufaf3 Nemp2 Nlrx1 Nme3 Nop53 Nosip Npepl1 Nrde2 Nsun3 Nudt16 Nudt18 Nudt2 Oacyl
Olig1 Opalin Oxt P2ry13 Paox Pced1a Pgam2 Pid1 Pigyl Pla2g4e Plcb2 Polm Ppdpf Ppp1r26 Prkab1 Ptpa Rab34 Rcor3 Reep6 Relt Repin1 Resp18 Rftn1 Rhbdl1 Rhob
Rpl13 Rpl14 Rpl21 Rpl35rt Rpl37rt Rpl4 Rpl5 Rpl6 Rpl8 Rplp1 Rprm Rps10 Rps13 Rps19 Rps20 Rps26 Rps29 Rsrp1 Rtn2 Sack1h Sap18b Sap30l Sema5b Serp2 Sf3b5
Slc35b2 Sat2 Smim1 Smyd3 Spint2 Srebf1 St6galnac6 Stmn4 Strada Sugp1 Tatdn3 Tex9 Tfrc Thra Thumpd2 Tk2 Tmc6 Tmem18 Tmem203 Tmem205 Tpgs1 Trdmt1 Trub1 Trub2 Tuba1c
Tubgcp2 Ucp3 Ulk3 Vmac Blm Vsir Wdr54 Wdr6 Xaf1 Yipf2 Zbtb14 Zbtb45 Zc3h6 Zfas1 Zfp119a Zfp13 Zfp26 Zfp386 Zfp512b Zfp865 Zfp941 Zfp992 Zfp995 Zkscan2 Znhit2

Down-regulated or lower (250):
Pfkfb3, Zfp948, Abcc5, Per2, Zfp84, Trib2, Baz1a, IL1F9, Map3k1, Dusp14, Ypel2, Spata2l, Zfp1006, Dusp6, BC068281, Zfp979, Spred2, Bcorl1, Mafg, Egr1, Phf8, Cntnap5c, Ncoa3, Rnd3, Zfp667,
Sox21, Hsph1, Map3k13, Tm6sf2, Slc2a4rg-ps, Elovl6, Atp1b3, Nr4a1, Hcfc2, Zfp142, Nup153, Tet3, Mcl1, Arc, Tent5a, Setd1b, Slc35e2, Arl5b, Setd7, Errfi1, Dnajb5, Rcor1, Srrm4, Egr2, Arid3b,
Mis12, Prag1, 1700102P08Rik, Sik1, Nab2, Spty2d1, Nr4a3, Zcchc2, Chordc1, Dlc1, Fastkd5, Egr4, Ppp1r3c, Dnajb4, Vegfa, Klf10, Pdia4, Slc38a2, Dnajb1, Mettl16, Zfp420, Numb, Npsr1, Rel, Tra2a,
Fam53b, Chdh, Crybg3, Klf4, Ttll4, Tra2b, Klf2, N4bp1, Rfx7, Serac1, Edrf1, Zbtb11, Arl5a, Jmy, GM9864, Dpf2, Midn, Ythdc1, Plekha8, Gm15459, Hapstr1, Hspa4, Tnfrsf25, Eomes, Camsap1,
Kmt5a, Hsp90b1, Rell1, Dnajc3, Spen, Hspa8, Serpinh1, Hspa5, Fos, Irf9, Prdm15, Dnaja1, Zkscan3, Creb1, Coq10b, Emp2, 2610008E11Rik, Bdnf, Nfya, Ubfd1, Tbc1d30, Irs2, Ptpn1, Mtmr4, Ccdc117,
Spry3, Kctd20, Dnase1l2, Zmym1, Samtor, Cnst, Spry4, Zfp790, Hnrnph1, Dusp4, Rrp1b, Dcun1d3, Gpr3, Ccn4, Usp37, Wdr97, Snap29, Zfp397, Phf3, 2610021A01Rik, Uba5, Arid2, Gm28036, Med7, Ccnt1,
Rab3gap1, Grpel2, Peak1, Fosb, Rbm6, Aebp2, Chuk, Zbtb40, Insyn2a, Tnfrsf22, Clint1, Purg, Trib1, Per1, Ell2, Btaf1, Kbtbd2, Kmt2a, Alkbh5, Cald1, Fmo1, Nes, Xbp1, Top1, Slc15a2,
Arl4d, Narf, Rap1b, Esco1, Gm42878, Itga10, Rnf19a, Phlda1, Noct, Erlin1, Bcor, Erbb3, Dusp1, Fosl2, Manf, E2f6, Zfp933, Prdm2, P4ha1, Ago2, Tent4a, Nfil3, Junb, Slc38a6, Zbtb2,
Zmat3, Rabif, Sik2, Papola, Trp53inp2, Hnrnpa2b1, Txlna, Tsc22d2, Cers6, Frmd6, Srsf3, Snx29, Stk40, Plk-ps1, Shkbp1, Pprc1, Rbm14, Dpy19l1, Fam222b, Tiparp, Ubn1, Bhlhe40, Fabp7, Nuak1, Nr1d2,
Col3a1, Banp, Rundc1, Hspa1b, Pik3c2b, Gm15542, Nr4a2, Crat, Zfp658, Jmjd6, Sike1, Gjb2, Gcnt1, Smg7, Apold1, Slc7a1, Atxn2, Fxr1, Dusp11, Clk1, Ccdc6, Ptpn12, Igsf9b, Gabpa, Lrch3
